Gene list: Amonafide
Species: Homo sapiens
Database: Enrichr library LINCS L1000 Chem Pert Consensus Sigs
Set type: genes differentially expressed after treatment with a drug or compound
Resource: https://maayanlab.cloud/sigcom-lincs/#/Download

Up-regulated or higher (245):
ABAT, ABCC5, ABHD4, ABLIM1, ACKR3, ACOT7, ACTA2, ACVR1, ADH5, ADM, ADO, AEN, AGO3, AHR, AK4, AKR1B10, ALDH1A3, ALDH5A1, ALDOB, ANAPC13, ANXA10, ANXA5, AP1S2, AQP3, AREG,
ARG2, ARHGEF3, ASAP1, ATF3, ATF5, ATP10D, ATP6V1D, ATXN1, BANK1, BASP1, BBX, BEX4, BLCAP, BLNK, BMP7, BTG2, BTG3, CA2, CADM1, CALML3, CAMK2N1, CBR3, CCDC90B, CDC25A, CDKN1A,
CERS2, CES2, CHST15, CLDN10, CLEC2B, CLEC2D, CLTB, CLU, COL4A5, CPE, CSTA, CTSC, CXADR, CXCL11, CXCL14, CXCL2, CYFIP2, CYP1B1, CYP26B1, CYP4A11, DDB2, DEFB1, DKK2, DLK1, DSP,
DTL, DUOX2, DUSP4, DUSP6, DYNLRB1, ECM1, EEF1A2, EGR1, EGR2, EIF4E2, EMX2, ENTPD1, EPHA2, EREG, F2R, F2RL1, FAS, FAT4, FBP1, FBXO11, FBXO21, FCER1A, FDXR, FGFR3, FHL2,
FLG, FLRT3, FOSL1, FZD6, GAD1, GATA2, GCH1, GDF15, GOLM1, GOLT1B, GOT1, GPR137B, GPR87, GSTM3, GULP1, HAL, HERC5, HLA-B, HLA-C, HLA-F, HOPX, HOXB6, HOXB7, IARS2, IDE,
IER5, IFI16, IFI27, IFT25, IL13RA2, IL1RN, IL33R, INPP1, JAG1, JAM2, KCNE4, KCNJ16, KDM6A, KIF5C, KLF4, KLK8, KRT1, KRT13, KRT6A, KYNU, LAMP3, LCP1, LEPROT, LIMA1, LMO2,
MAL, MAP3K7CL, MCL1, MDM2, MEST, MFF, MS4A1, MUC5AC, NACC2, NID1, PCCB, PDGFA, PDZK1IP1, PHLDA1, PHLDA2, PI3, PIPOX, PLAT, PLIN3, PLXNA1, PLXNB2, PNMA1, POLDIP2, PPIF, PPP1R7,
PRKACB, PRKCH, PRNP, PRPF40A, PSMB8, PTGIS, PTHLH, PUDP, RAB38, RAD51AP1, RASGRP1, RASGRP3, RASSF2, RBX1, RPS27L, RRS1, S100A2, S100A7, SCG2, SCML1, SEL1L3, SELENOP, SERPINB3, SERPINB5, SERPINB9,
SESN1, SGK1, SLC1A1, SLC47A1, SLFN12, SMAD3, SMC1A, SP110, SPATS2L, SPINK2, SPINK5, SPRR1B, SPRR2B, SST, STOM, SULT1C2, TACSTD2, TAP1, TGFA, TIGAR, TIMM8B, TKTL1, TLR4, TM4SF4, TNFRSF10B,
TP53, TP53I3, TP63, TRIAP1, TRIM22, TSC22D2, TUBB2A, TUBB2B, TUBB6, TXNDC9, TYRP1, UBE2A, ULK2, VNN1, WDR26, WEE1, WLS, YRDC, ZFP36L1, ZMAT3

Down-regulated or lower (240):
NBL1, XYLT1, SFRP1, FASN, COL6A3, HSPB7, DOCK4, CREB3L2, VCAM1, METRN, HERC1, GLUL, CLEC5A, S100A12, EFNA1, NID2, STK26, C3, AKAP9, EPHX2, PLXND1, GNB2, SLC2A3, MRPL12, SH3GLB2,
EIF1AY, PRKCB, ADIPOQ, SORBS2, KDELR1, FCGBP, HERPUD1, SLC26A2, CDKN2A, CEACAM8, ASL, WTAP, LYZ, PHGDH, DLD, FADS2, MCOLN1, ALAS2, AGAP1, APOC1, CDC20, SFRP4, SPEN, PBK, RAB20,
SERPINF1, TYROBP, PRC1, PXMP2, TBC1D16, PLK1, CHI3L1, ARHGEF10, PGGHG, TPSAB1, CNN3, AK1, CBS, CLDN3, CHCHD3, MMP9, MLPH, DNAJB1, PCOLCE2, DIXDC1, EPHB6, AEBP1, PPARG, LGR5, ATP9A,
SORBS1, BPI, PLPP2, CHI3L2, PLSCR3, FCER1G, JCHAIN, SND1, SNRPA, COLEC12, CXCL8, FADS1, DBF4, TIMP4, CAV1, CFD, AQP8, MPP1, KIF20A, ITPR3, REPIN1, GNPTAB, MYB, GAS6, EML3,
CHST2, SCD, POSTN, RPS4Y1, ADIRF, CHP1, MAGEA3, LTA4H, FPR1, NEK2, DHCR7, OLFM4, HSD17B11, LSM2, CD177, AZGP1, LPL, ELANE, PLCB1, ZNF277, CD14, CD163, TCF4, GALNT10, MAPKAPK2,
ADH1B, RGS16, FCGR2A, EHBP1L1, IMPDH2, CLASRP, FXYD5, IRS2, GREM1, HMGB2, TMEM135, CCNF, ARPC1A, LMNB1, ENG, ALOX5AP, MRPS27, VSIG4, STUB1, PDE4DIP, SLPI, C1QB, COL6A2, MAGED1, ID3,
CP, PAFAH1B3, LTF, DLGAP5, CSRP1, SPTBN1, JMJD6, PCDH9, KIF14, ELOVL5, CCNB2, SUN2, CHPT1, PYCR1, HSP90AA1, PRKAR2B, UGT2B17, UAP1, CHRDL1, HMG20B, NUPR1, BCAT2, TGFBI, ASNS, UBE2M,
UBE2S, AMDHD2, E2F2, PMP22, MGP, RASA1, TRIM28, LYN, YWHAH, POLR1D, KDM5D, DEPTOR, LSS, TPSB2, APOD, TAGLN, INSIG1, ALDOC, MMP7, PFKL, PNKP, MAGEA6, NDRG2, RHOBTB3, ID1,
RGS2, MTERF3, PTP4A2, INHBA, HMMR, SMAD7, CCN2, NAMPT, HMOX1, TSPAN13, KRT19, SLC29A1, RELB, SELENBP1, HOOK2, C1QA, PRDX2, GUCA2A, CCDC85B, CALR, SLCO2B1, LAMA4, ASAP3, NME4, PLCD1,
PLIN1, NFIL3, KDM1A, RARRES1, RAD21, TTC3, MGST3, DNTT, NPC2, IKBKE, VPS51, RGS10, INTS8, EIF2D, GABRP
